Organism: Homo sapiens
Source: Harmonizome dataset CMAP Signatures of Differentially Expressed Genes for Small Molecules
Set type: small molecule perturbation
Association: gene-small molecule associations by differential expression of gene following small molecule perturbation
Measurement: gene expression by microarray

Increased expression (100):
- ACTN2 (actinin alpha 2)
- ADORA1 (adenosine A1 receptor)
- AHSP (alpha hemoglobin stabilizing protein)
- AKT3 (AKT serine/threonine kinase 3)
- ALDH1A3 (aldehyde dehydrogenase 1 family member A3)
- ALDH6A1 (aldehyde dehydrogenase 6 family member A1)
- APOB (apolipoprotein B)
- ARAP1 (ArfGAP with RhoGAP domain, ankyrin repeat and PH domain 1)
- AZGP1 (alpha-2-glycoprotein 1, zinc-binding)
- BDNF (brain derived neurotrophic factor)
- BMP10 (bone morphogenetic protein 10)
- BTF3P11 (basic transcription factor 3 pseudogene 11)
- C1orf54 (chromosome 1 open reading frame 54)
- CABP2 (calcium binding protein 2)
- CACNA1G (calcium voltage-gated channel subunit alpha1 G)
- CASP2 (caspase 2)
- CCDC134 (coiled-coil domain containing 134)
- CCL27 (C-C motif chemokine ligand 27)
- CCR7 (C-C motif chemokine receptor 7)
- CD86 (CD86 molecule)
- CFAP410 (cilia and flagella associated protein 410)
- CNTNAP2 (contactin associated protein 2)
- COX6A2 (cytochrome c oxidase subunit 6A2)
- CPQ (carboxypeptidase Q)
- CRTC1 (CREB regulated transcription coactivator 1)
- CTSF (cathepsin F)
- CXCL8 (C-X-C motif chemokine ligand 8)
- CXCR6 (C-X-C motif chemokine receptor 6)
- CYP1A1 (cytochrome P450 family 1 subfamily A member 1)
- EDNRA (endothelin receptor type A)
- EGR1 (early growth response 1)
- FBXW10B (F-box and WD repeat domain containing 10B)
- FLJ11292
- FPR1 (formyl peptide receptor 1)
- GABRQ (gamma-aminobutyric acid type A receptor subunit theta)
- GAD1 (glutamate decarboxylase 1)
- GDNF (glial cell derived neurotrophic factor)
- GPR68 (G protein-coupled receptor 68)
- GRB10 (growth factor receptor bound protein 10)
- GRM7 (glutamate metabotropic receptor 7)
- GSK3A (glycogen synthase kinase 3 alpha)
- GSTA4 (glutathione S-transferase alpha 4)
- GSTP1 (glutathione S-transferase pi 1)
- HIC2 (HIC ZBTB transcriptional repressor 2)
- HOXB2 (homeobox B2)
- HOXB3 (homeobox B3)
- IL2RB (interleukin 2 receptor subunit beta)
- KANSL1L (KAT8 regulatory NSL complex subunit 1 like)
- KCNH2 (potassium voltage-gated channel subfamily H member 2)
- KCNJ5 (potassium inwardly rectifying channel subfamily J member 5)
- KLRB1 (killer cell lectin like receptor B1)
- LILRA5 (leukocyte immunoglobulin like receptor A5)
- LOX (lysyl oxidase)
- LYL1 (LYL1 basic helix-loop-helix family member)
- MAPK11 (mitogen-activated protein kinase 11)
- MAPT (microtubule associated protein tau)
- MARK2 (microtubule affinity regulating kinase 2)
- MASP2 (MBL associated serine protease 2)
- MCAM (melanoma cell adhesion molecule)
- MEF2C (myocyte enhancer factor 2C)
- MEG3 (maternally expressed 3)
- MEGF6 (multiple EGF like domains 6)
- MTMR1 (myotubularin related protein 1)
- N4BP2L2-IT2 (N4BPL2 intronic transcript 2)
- NECTIN1 (nectin cell adhesion molecule 1)
- NFKB2 (nuclear factor kappa B subunit 2)
- NPAS2 (neuronal PAS domain protein 2)
- NPFFR1 (neuropeptide FF receptor 1)
- NPY4R (neuropeptide Y receptor Y4)
- NRF1 (nuclear respiratory factor 1)
- NTRK2 (neurotrophic receptor tyrosine kinase 2)
- NUDT18 (nudix hydrolase 18)
- OR2B6 (olfactory receptor family 2 subfamily B member 6)
- PBXIP1 (PBX homeobox interacting protein 1)
- PDGFC (platelet derived growth factor C)
- PIK3IP1 (phosphoinositide-3-kinase interacting protein 1)
- POU6F1 (POU class 6 homeobox 1)
- PTCRA (pre T cell antigen receptor alpha)
- PTGDS (prostaglandin D2 synthase)
- SCN1B (sodium voltage-gated channel beta subunit 1)
- SEMA4A (semaphorin 4A)
- SEMA7A (semaphorin 7A (JohnMiltonHagen blood group))
- SETBP1 (SET binding protein 1)
- SH3TC1 (SH3 domain and tetratricopeptide repeats 1)
- SHFL (shiftless antiviral inhibitor of ribosomal frameshifting)
- SLC17A7 (solute carrier family 17 member 7)
- SLC43A1 (solute carrier family 43 member 1)
- SLC43A3 (solute carrier family 43 member 3)
- SLC6A6 (solute carrier family 6 member 6)
- SLC9A7 (solute carrier family 9 member A7)
- STXBP5L (syntaxin binding protein 5L)
- SUGP1 (SURP and G-patch domain containing 1)
- SYT5 (synaptotagmin 5)
- TBC1D2 (TBC1 domain family member 2)
- TBL2 (transducin beta like 2)
- TBX5 (T-box transcription factor 5)
- TMBIM1 (transmembrane BAX inhibitor motif containing 1)
- TMCC2 (transmembrane and coiled-coil domain family 2)
- TNFRSF13B (TNF receptor superfamily member 13B)
- TRIM22 (tripartite motif containing 22)

Decreased expression (98):
FLCN, CENPO, HOXA4, ZNF804A, CLSPN, HPN, ANP32A-IT1, GID4, NFS1, TNS2, TRMT9B, WDR62, FKRP, RRAGB, CPSF7, PDE12, TRPV1, DOCK4, H4C4, WDR25, PDP1, ANKEF1, PAQR3, NPTX1, TNKS2,
TSGA10, RNF208, ALPK1, ABCA12, CACNA1H, LZTS3, PGR, PRSS53, CFD, CLSTN2, ZNF747, IREB2, TMEM38B, ZNF204P, OVOL1, ARHGEF3, ZNF254, FADS2, SMG1, CEP97, VPS50, ZNF141, CLCN6, MAB21L4, DMTN,
VIM, GCNT2, ACSL4, RPL23AP32, ZNF652, DYSF, ARHGAP45, TGFB1I1, CORO7, RBL1, MRPL44, LY6G6C, TMA16, CCDC186, MAP3K8, ZBTB6, GRTP1, IFT54, GINS4, RALGPS2, H2AC14, ARHGAP4, PLA2G4C, CES3, ALS2CL,
ZBTB3, DGCR2, PCDHB8, MYH9, RAB3IL1, OTUB2, CILK1, PLCB3, EXO5, BAHCC1, MGC12488, ZNF286A, RFTN1, NDST2, DAPP1, SRPX, SMR3A, MRPS18C, HAMP, GUSBP3, CUEDC1, SPIDR, ARHGAP11A

Gene list: Prestwick-674-4738
